Organism: Homo sapiens
Source: Enrichr library Ligand Perturbations from GEO
Set type: genes differentially expressed after treatment with a ligand
Resource: http://www.ncbi.nlm.nih.gov/geo/

Up-regulated or higher (333):
A2ML1, ABCA11P, ACKR4, ACVR1, AHR, AKIRIN2, AKR1B10, ALAS1, ALDH1A3, ALDH5A1, ALOX12B, ANKRD22, ANXA3, AOX1, AP1S2, APOBEC3A, ARG1, ARRDC3, ARSF, ARSJ, ATP12A, ATP1B1, ATP6V1C2, BARX2, BIK,
BIRC3, BMAL2, BPIFC, C10orf88, C11orf96, C3orf52, C4orf54, CA12, CALCB, CALML5, CAMP, CAP2, CCDC177, CCL20, CD36, CEBPD, CEMIP, CENPK, CENPL, CEP112, CERS3, CHRNA9, CHST2, CKAP4, CLDN12,
CLIC2, CMTM8, CMTR2, CNFN, COL21A1, COXFA4L2, COXFA4L3, CPEB4, CREB5, CSTB, CTH, CXCL1, CXCL2, CXCL3, CXCL6, CXCL8, CYB5R2, CYFIP2, CYP24A1, CYP26B1, CYP4F22, DAPK2, DAPP1, DDIT4, DEFB4A,
DSC2, DUSP1, DUSP6, DUSP8, EEA1, EGLN3, EGR2, EGR3, EHF, ELF3, ELOVL7, ENDOU, ENO2, ENTPD3, ENTREP1, EPHA2, EPHX3, EREG, ERRFI1, FAM107B, FAM43A, FEM1B, FEZ1, FHDC1, FRK,
FUT2, FZD10, GAREM1, GBP2, GDA, GDPD3, GINS3, GJB2, GJB6, GK3, GLIPR1, GLUL, GPCPD1, GPR15LG, GRHL1, HADH, HAS1, HBEGF, HCAR3, HIVEP2, HPSE, HS3ST3A1, HSD17B2, HYAL4, HYCC1,
ID1, IER2, IER3, IFRD1, IGFBP3, IL13RA1, IL1B, IL20, IL33, IL36G, IL36RN, IL6ST, IRAK2, ITGB6, ITPRIP, IVL, KANK4, KCNK10, KDM7A, KLK6, KLK9, KRT78, KYNU, LCE3D, LCN2,
LIPG, LIPH, LITATS1, LOC100130360, LOC100288939, LOC100289049, LOC100506480, LOC100506935, LOC100507307, LOC100507455, LOC283357, LOC284242, LOC338620, LOC401317, LOC729680, LOX, LOXL1-AS1, LPGAT1, LRIF1, LRP12, LTBP1, LYN, MAFF, MANSC1, MAP3K7CL,
MAP3K8, MBNL1-AS1, MET, MFHAS1, MGAM, MIDEAS, MMP1, MMP10, MMP3, MORC3, MPZL2, MREG, MXD1, MYO10, NAMPT, NEFL, NEFM, NELL2, NFAT5, NFE2L3, NFKBIA, NFKBIZ, NMB, NME7, NOD2,
NR1D2, NRIP1, NT5C3A, NWD2, ODC1, OR2A7, PANX1, PAX8-AS1, PDE4B, PDIK1L, PDZK1IP1, PER2, PGBD5, PGLYRP3, PHACTR2, PHLDA1, PI3, PIGA, PIGW, PIM1, PLA2G3, PLA2G4D, PLAGL1, PLAT, PLAUR,
PMAIP1, PNLIPRP3, PPARGC1B, PPP1R3C, PRDM1, PRKCQ, PROCR, PTGS2, PTHLH, PTPN12, PTPRR, QPCT, RAB11FIP1, RAB27A, RAB32, RARRES1, RASGRP1, RCAN1, REEP1, REL, RHCG, RND3, RUMY4, S100A12, S100A7,
S100A7A, S100A9, S100P, SAA2, SAA4, SCN4B, SDR9C7, SEMA3C, SERPINB1, SERPINB3, SERPINB4, SGK1, SIPA1L2, SLC11A2, SLC16A9, SLC23A1, SLC25A25, SLC26A9, SLC28A3, SLC2A12, SLC5A1, SLC6A14, SLCO4A1, SMCO4, SNHG1,
SNHG12, SOX7, SPRR2B, SPRR2C, SPRR2G, SPRR3, SRD5A3, STEAP4, STIL, STK26, STK38L, STX11, SUCO, SUSD4, TAF13, TAF1A, TANC2, TCN1, TFRC, TGM1, TMEM123, TMEM200A, TMEM45B, TMPRSS11D, TNC,
TNFAIP3, TNFRSF11A, TNFSF10, TNFSF15, TPRG1, TRAF3IP2, TRMT10A, TRPS1, TUBD1, TYMP, UGCG, UGDH, VASN, VLDLR, VNN3P, VRK2, VSIG10L, WFDC21P, WNT5A, ZBTB41, ZC3H11A, ZC3H12A, ZC3H12C, ZDHHC21, ZFY,
ZNF165, ZNF184, ZNF217, ZNF319, ZNF407-AS1, ZNF624, ZNF750, ZNF770

Down-regulated or lower (267):
SCG5, CHP2, CPT1C, MIR31HG, STAT1, ADAMTSL4, CASTOR1, ALDH3A2, UPK3B, MYRFL, UGT1A4, UGT1A10, SLC1A6, LOC100507025, CCND1, H2BC12L, LOC284023, LY6G6C, SPOCK1, IFIT2, B3GNT3, MIR23AHG, LAMP3, PLAC8, LY6E,
H2BC12, CTSK, TEDAR, IFNK, CRIP1, KRT9, CTSH, GRINA, H2BC8, BCO2, VSIR, HES4, ZNF488, LCE1B, KRT33A, PRODH, LINC02901, APCDD1, KRT15, MUCL1, PAQR7, UBE2L6, PAQR6, CYP2W1, TYRP1,
IFIT3, DEFB103B, RAB3B, IL37, SULT1E1, IGSF8, MX2, MAP2, LOC100506979, BST2, TWIST1, BEX1, CES2, CLCA4, PAIP2B, MMP9, CLIP2, KRT2, LOC100507153, CRNN, PCDH7, LAMB2, LNCAROD, PNPLA6, JAG2,
BBOX1, TRNP1, CBR1, KRT77, CTNNAL1, TMEM63C, IFI27, IFI30, TGFBR3, PAMR1, CAPN14, PPP1R16A, H1-2, MIR205HG, SPTBN2, HOXA5, ECM1, GAST, TRIM47, IFI35, SERPING1, PHYHIP, TIMP2, ABHD15, IFITM3,
ITM2A, MX1, ABLIM3, PCAT6, LRRC37A2, ADIRF, WNT3, PKD2, KRT18, ANKFN1, PSAPL1, LOC100507376, DKK1, CORO6, IGFL1, GSTM2, KRT13, ALDH3A1, PSG2, CCN1, TGFBR2, AMDHD1, RTP4, DDX60, HS3ST6,
LCE1E, LOC100134361, SCUBE2, ERI3, ECI2, TCHH, CAMK2N1, GCLC, TMEM158, PLEKHA7, NPAS1, HTRA1, ANKRD33B, BTBD16, AZGP1, EDN2, ISG15, IFITM1, IFIT1, ZNF703, SAMD9L, GATB, STEAP3, CDK18, CRYZ,
GAS6, LBH, FCHO1, FN1, OAS1, NYNRIN, HCFC1R1, FAM229B, PTGS1, LEMD1, SLC67A1, LOC100130938, ADAMTS1, DDAH1, KIAA0040, KRT31, KLK1, TLR3, ERP27, UST, MT-CO1, SMAD5-AS1, PSMB9, BPGM, SCARA3,
PORCN, CYP4B1, CDH16, XDH, FBXL8, TMEM255A, SOSTDC1, APOE, IFI6, SULF2, SHF, RSAD2, LAMB1, CYBRD1, MAB21L4, ELOA-AS1, S100A4, BCAM, KCNK7, ODAM, SPINK7, IFI44, LTBP2, SERPINA3, FOXL2,
C1orf216, LINC00113, SASH1, WNT5B, IL18, HEXIM2, DNASE1L2, H2AC8, ACSF2, H2BC7, STIM1, H2BC4, BTC, H2BC9, PMEL, EN1, IL1R2, CFAP206, CDR2L, QPRT, CES4A, IFI44L, SLC27A1, HSD17B11, HERC5,
KLHDC9, ID2, MYCL, ARL4A, TRIM6-TRIM34, PHYHD1, NQO1, OAS2, GLB1L2, CA11, NR2F2, ASS1, OSR2, CIDEB, EPHB6, CTSV, ARMCX2, IFITM2, IGFBP4, EVA1A, TNS3, TEX12, TNNT2, MAP4K2, H2BC5,
DAPL1, COBL, TNFRSF14, RYR1, TRANK1, IGFL2, TREX1, CCDC102A, CYRIA, LGALS3BP, SYBU, SYT8, CMPK2, ST6GALNAC2, LOC338667, HSPB3, PHGDH

Gene set: interleukin-17A_human_keratinocyte_GDS4601_ligand:185
Study: GDS4601
